Increased/decreased resistance to virus in Caco-2-ACE2, Virus: SARS-CoV-2 ( isolate BetaCoV/France/ IDF0372/2020) 0.005 MOI
Homo sapiens, BioGRID ORCS

A genome-wide CRISPR knockout screen was carried out in Caco-2-ACE2 cells exposed to the SARS-CoV-2 isolate BetaCoV/France/IDF0372/2020 to identify enriched proviral gene hits (positive scores) and depleted antiviral gene hits (negative scores). The Caco-2 cells were engineered to overexpress ACE2.

Cells: Caco-2-ACE2 (Colonic Adenocarcinoma Cell Line)
Setup: Virus Exposure, 18 Days, Virus: SARS-CoV-2 ( isolate BetaCoV/France/ IDF0372/2020) 0.005 MOI
Phenotype: response to virus
Library: Brunello (human) (CRISPRn, knockout, Cas9)
Format: Pool, positive and negative selection
Genes scored: 18804
Analysis: Log2 Fold Change (L2FC)
Hit criterion: Score.1 (Z-score) > 1.96 OR Score.1 (Z-score) < -1.96
Study: Rebendenne A (2022), PMID 35879413

Hits (654):
ACE2, TMPRSS2, VPS52, ATP8B1, PSIP1, MEN1, SIGLEC15, HSD17B12, HDGF, PRSS8, PIGL, OTOP3, SEC23B, ENTREP1, CEND1, TOR1AIP1, P2RX3, LAMA2, SHOX2, AEBP2, RHOA, CD63, MYH11, HGC6.3, MIF4GD,
ZNF594, AUNIP, C1orf116, TOB1, PLSCR5, MKX, MROH7, GJB4, AMER1, PARD6B, AQP1, TFF1, TRMT11, EIPR1, MOXD1, DNAJC5B, TIMM29, DDX43, DEGS2, OR6M1, AKR1B1, OR5P3, ENTPD7, DPM1, TRIML1,
TRNT1, POFUT4, KCNG3, CIMIP2C, CD34, ARRDC2, KXD1, HOXD10, ADH6, PTGS1, GUCA1C, ANO1, NT5C2, CFHR2, THEM6, TMEM132A, RAB14, CHMP4A, SFXN5, ASH2L, TRA2A, RALGAPA2, NETO1, OR51V1, ZNF282,
IGSF1, PIGP, EVA1B, SLC25A21, C16orf82, TLNRD1, IFI35, ADGRD1, VAV3, TAS2R40, CHST4, COP1, LLGL2, TSPAN13, UGDH, CDC42, ZNF781, DCP1B, CD68, PIGV, SLC19A3, ICAM3, TCF4, ECT2L, RALA,
POMT2, ASAP2, PIGK, HSP90B1, TRAPPC3, MYL2, PHTF2, IRF9, ZNF510, CHST13, HYAL2, IL13RA2, PPP1R7, PCDH7, COQ10A, CDK9, LSS, ARPP19, ACR, FAH, SLC22A12, CTNNA3, XPNPEP1, LRFN1, RGS2,
CHMP2A, ADGRG6, NKX2-4, PSAT1, VSX2, SSPN, GARIN4, MDFI, PGAP2, GJA4, CDCP1, DGUOK, ERAS, PRDM4, ZNF260, GARIN5A, ARHGEF17, GCNT3, C3orf62, KIF1A, C6, SCT, GALK2, SLC52A3, CIMIP7,
KIF24, NLRP14, EGLN1, CCDC85C, ZBTB32, ETV5, SLCO2A1, FBXL21P, MMD, NOL3, CHRNA2, SMTN, OSBPL5, ENTPD6, SMR3B, ALOX5, WDCP, SLC26A7, NBEAL2, DPY30, RASGRP3, GREM1, KLHL40, FAM149A, SALL1,
SH2B1, CCDC102A, BRSK2, KREMEN2, STK35, CRTC2, SYF2, IL9, TRAPPC2L, MYT1, SETD5, CRYGS, ING3, LCA5, BOLA3, RNASE6, C6orf141, ACOX3, MT1H, PTAR1, SIGLEC14, ADAMTS16, ARNT2, HIGD1C, PACSIN1,
SPIN4, ABO, CYREN, SEH1L, KRT4, SLC30A5, C21orf91, LOC100129697, KCNH6, CEACAM4, ATP13A5, FKRP, IKZF2, MCTP1, TTC23L, MANF, TBC1D29P, ADCK1, RGCC, PAFAH1B2, TMEM39B, MKS1, OXT, SLC22A7, ARHGEF18,
RCAN2, VPS51, YWHAH-AS1, ARHGAP22, ANKRD46, ATRX, SALL3, CRACR2A, IRF3, MYOM3, ACTRT1, NPY2R, CORO1A, POU4F3, CCDC8, ZCCHC14, HMCN1, KIR3DL2, ZFAND6, IL1RN, TMEM218, PLPPR2, DEFB4B, POLR1F, MAN1B1,
FAXDC2, MLYCD, FNDC10, IFI44L, MAP2K3, KLHL17, PQBP1, ANKRD55, LRRC38, LILRB5, EFCAB13, PLAGL1, STXBP5, YPEL3, PITPNC1, RAD9B, HLA-DOB, CDC42P6, HSPA4L, NPFF, FGF2, ZNF638, NME7, REX1BD, FAAH,
DFFB, CUL4A, GLMP, ARMCX4, GUCA2A, BCDIN3D, VPS33B, TMEM205, KLHDC7B, ZNF474, RHOQ, BEND7, SPRY2, RHOB, PLCE1, BCCIP, CLEC2L, UBALD2, PTPRH, PROZ, RWDD4, LRRC71, ASPG, FOXD2, MAP3K12,
TRIM8, CPXM1, OVCA2, SLC33A2, CSNK1D, MBNL2, NSD2, CEP290, USP51, CAMTA1, GGT5, C1orf174, FCN3, DLX6, PDZD9, S100A2, BCAR1, NMS, SFXN2, CTSG, DHRS7, GOSR1, AVPR1A, PDE3A, C16orf86,
GALR3, SERPINB13, DLX4, TEDDM1, OSM, ARHGEF16, CPA2, CFAP221, PAK1, TRMT9B, NUP153, SOX15, DHRS13, INTU, PSG9, ZIC2, SLC7A9, NEK7, ISOC2, ZNF589, GJB1, RIPPLY1, EN2, TRIM31, FMNL1,
ALS2, RNF224, SAP30, GPS2, ABCC2, PIGM, INPPL1, LINGO3, CEP63, NEURL1, ZNF234, GNAO1, ELAVL2, FNDC3B, RNF39, TSTD1, SNRPA1, DPYD, TLCD3A, GAS6, IL17D, EDA, IFT54, RD3, PLD4,
SYT5, IRF1, UNC45B, HTR1B, NKAPD1, RERE, ZNF786, GABRG3, MAMDC4, STX3, C9orf50, TRPV6, GBA1, TRAM2, PELI2, NLRP9, ADIPOQ, ADIPOQ-AS1, GAL3ST1, TSPAN19, ARMCX1, CYYR1, GPR39, KMT2A, ZGRF1,
CDV3, CABP1, NBEAL1, NAPG, PPIC, CD93, AMZ1, FAABTP, TPST2, PNLIP, FITM1, C19orf12, NT5C, MPP1, HCFC1R1, OTUD7A, TKTL2, NCF1, EME2, SMAD7, IQCE, ST6GALNAC1, SGTA, EXOC3L1, PCDHB4,
DENND2B, XRRA1, ZNF133, SGSH, EPN3, KCNS3, PGR, NKX2-1, NEURL3, TMEM64, HIVEP3, WDR35, URM1, TCF25, LMNA, ACKR1, RGS3, LTC4S, LIN7C, GGA3, TIMM44, PNPLA6, UGT2A2, NO_SITE_172, ATP8B1-AS1,
LSR, RBMX2, ZNF394, TSN, ITGA3, LRRC14B, OR4C46, NUDT16L1, TMEM242, CIROZ, FOXC1, NO_SITE_183, CALCB, SCML2, TRIM23, STX18, FNBP1, TENM1, XPO5, DEPDC4, KBTBD12, PPARD, EVI2A, ZNF277, LILRA1,
CMKLR2, LY6G6C, BTNL9, SPRYD7, VN1R6P, LRP12, PLAAT4, CARS1, LYRM1, DACH2, AKR7A3, KCNK2, NEK1, HAUS7, CPAMD8, ACOT6, FASTKD1, SNUPN, GALNT8, NBEA, PDE4B, ZNF782, NO_SITE_151, LAMB3, COG6,
METTL13, WARS2, TRMT5, C12orf57, SNAI2, LRRC59, RPS6KA3, PGAM5, SAP30L, PSD3, NOSTRIN, MTHFD1, GRIK2, CHMP1A, TMEM35B, OSBP2, NOG, PROP1, MIR1-1HG, MMD2, NXF1, DRC5, CDK5RAP2, TAF1C, PITX2,
GH1, KRTAP3-2, MCM2, FAM53A, MRPS33, NO_SITE_165, CYBRD1, NO_SITE_114, ARC, NO_SITE_174, LRRTM2, MC1R, COL9A3, MLPH, CPZ, FNBP4, TEX9, LSM11, NO_SITE_224, TRPC3, NO_SITE_192, IL17A, CCN6, LOC107984340, UCP2,
CCDC30, GNAQ, TXNDC15, RNF26, CYP1A2, DNAJC17, LAMTOR2, SLC17A4, C4BPA, SV2C, NO_SITE_154, CNNM4, ITPA, JMY, FASTKD5, NO_SITE_163, ZCCHC24, PTP4A2, KCNJ8, EIF2B4, FER1L6, EFEMP2, NO_SITE_155, YJU2, SIRPB2,
ITIH1, DLAT, RAB33A, NO_SITE_103, RNASE10, GYPE, ACD, HNMT, SMNDC1, USP39, TKT, ONE_INTERGENIC_6, MEIOB, NO_SITE_36, KEAP1, ERAP1, ANKRD11-AS2, SERPINB12, ARHGEF10L, PXDN, DSG2, ZSWIM7, NO_SITE_207, THOC2, NO_SITE_44,
RPP21, GLRX, PXN, LHX9, SPDYE4, NO_SITE_11, TENT5B, KRTAP21-3, ACTR2, UQCRC1, UBE2T, LHFPL2, SPATC1, RNF4, GCSAM, KRTAP4-2, KBTBD3, CD320, KIF5C, PLEKHA5, DCAF7, TOP3A, PES1, TOM1L2, PLA2G2E,
NO_SITE_148, NO_SITE_110, PPM1B, NO_SITE_128, CENPX, UTS2R, SPINK8, OR4C45, NO_SITE_191, CALHM1, HMGCL, PLN, UEVLD, MACROD2, ZNF7, IQSEC3, PSTK, GNA13, NO_SITE_9, NO_SITE_26, ZNF550, LINC02870, C2, PGAM1, LOC643576,
LOC642969, NO_SITE_10, CGAS, DENND5B
